# CPC013 A549 6H-c8273-10.0

Organism: Homo sapiens
Source: Enrichr library LINCS L1000 Chem Pert
Set type: genes differentially expressed after treatment with a drug or compound
Resource: https://clue.io/

Up-regulated or higher (93):
- ACTL8 (actin like 8)
- ADGRB1 (adhesion G protein-coupled receptor B1)
- ADH5 (alcohol dehydrogenase 5 (class III), chi polypeptide)
- ADM (adrenomedullin)
- AFM (afamin)
- AKT3 (AKT serine/threonine kinase 3)
- AMZ2 (archaelysin family metallopeptidase 2)
- APOC4 (apolipoprotein C4)
- ARAP2 (ArfGAP with RhoGAP domain, ankyrin repeat and PH domain 2)
- ARL3 (ARF like GTPase 3)
- ASGR2 (asialoglycoprotein receptor 2)
- ASMT (acetylserotonin O-methyltransferase)
- ATF4 (activating transcription factor 4)
- ATP6V0C (ATPase H+ transporting V0 subunit c)
- BAHD1 (bromo adjacent homology domain containing 1)
- BHLHE40 (basic helix-loop-helix family member e40)
- BLNK (B cell linker)
- BLOC1S1 (biogenesis of lysosomal organelles complex 1 subunit 1)
- BMP7 (bone morphogenetic protein 7)
- BRCA2 (BRCA2 DNA repair associated)
- CALM1 (calmodulin 1)
- CASKIN2 (CASK interacting protein 2)
- CASP10 (caspase 10)
- CCHCR1 (coiled-coil alpha-helical rod protein 1)
- CCL19 (C-C motif chemokine ligand 19)
- CCL5 (C-C motif chemokine ligand 5)
- CCR3 (C-C motif chemokine receptor 3)
- CD33 (CD33 molecule)
- CD84 (CD84 molecule)
- CDK10 (cyclin dependent kinase 10)
- CDK6 (cyclin dependent kinase 6)
- CENPM (centromere protein M)
- CEP83 (centrosomal protein 83)
- CHD3 (chromodomain helicase DNA binding protein 3)
- COL19A1 (collagen type XIX alpha 1 chain)
- COMT (catechol-O-methyltransferase)
- CREB3L1 (cAMP responsive element binding protein 3 like 1)
- CRYGB (crystallin gamma B)
- CRYGC (crystallin gamma C)
- CTAGE11P (CTAGE family member 11, pseudogene)
- DENR (density regulated re-initiation and release factor)
- DHRS12 (dehydrogenase/reductase 12)
- DNAH3 (dynein axonemal heavy chain 3)
- DOK4 (docking protein 4)
- DR1 (down-regulator of transcription 1)
- ECEL1 (endothelin converting enzyme like 1)
- EEF1D (eukaryotic translation elongation factor 1 delta)
- EHMT1 (euchromatic histone lysine methyltransferase 1)
- EIF1AX (eukaryotic translation initiation factor 1A X-linked)
- ELAVL1 (ELAV like RNA binding protein 1)
- EPHA7 (EPH receptor A7)
- EPHB1 (EPH receptor B1)
- ESYT1 (extended synaptotagmin 1)
- ETAA1 (ETAA1 activator of ATR kinase)
- FBXO11 (F-box protein 11)
- FUBP1 (far upstream element binding protein 1)
- GNAI3 (G protein subunit alpha i3)
- GPATCH8 (G-patch domain containing 8)
- GYS1 (glycogen synthase 1)
- HEBP1 (heme binding protein 1)
- HESX1 (HESX homeobox 1)
- HLF (HLF transcription factor, PAR bZIP family member)
- HLTF (helicase like transcription factor)
- HNRNPD (heterogeneous nuclear ribonucleoprotein D)
- HNRNPH2 (heterogeneous nuclear ribonucleoprotein H2)
- HNRNPH3 (heterogeneous nuclear ribonucleoprotein H3)
- HSD17B12 (hydroxysteroid 17-beta dehydrogenase 12)
- INTS3 (integrator complex subunit 3)
- KCNK1 (potassium two pore domain channel subfamily K member 1)
- KIAA0753 (KIAA0753)
- KRT10 (keratin 10)
- LOXL1 (lysyl oxidase like 1)
- MAN2B1 (mannosidase alpha class 2B member 1)
- MIR9-1HG (MIR9-1 host gene)
- NOS3 (nitric oxide synthase 3)
- OXSM (3-oxoacyl-ACP synthase, mitochondrial)
- PGRMC1 (progesterone receptor membrane component 1)
- PRKAR1A (protein kinase cAMP-dependent type I regulatory subunit alpha)
- PRKAR1B (protein kinase cAMP-dependent type I regulatory subunit beta)
- PROS1 (protein S)
- RBM48 (RNA binding motif protein 48)
- RTN2 (reticulon 2)
- SBSPON (somatomedin B and thrombospondin type 1 domain containing)
- SDHAF3 (succinate dehydrogenase complex assembly factor 3)
- SLC25A46 (solute carrier family 25 member 46)
- SPAG7 (sperm associated antigen 7)
- TBP (TATA-box binding protein)
- TCERG1 (transcription elongation regulator 1)
- TIPARP (TCDD inducible poly(ADP-ribose) polymerase)
- TMCO1 (transmembrane and coiled-coil domains 1)
- TSPOAP1 (TSPO associated protein 1)
- USP14 (ubiquitin specific peptidase 14)
- ZNF862 (zinc finger protein 862)

Down-regulated or lower (105):
ADRA1A, ALDH18A1, APEH, AQP1, ARHGAP28, ATOSB, ATP8B2, ATXN10, BEX4, BMAL1, BNIP3, CALU, CCKBR, CHST5, CRK, CRTAP, CTRB2, CTTN, CUL9, DLEC1, DMAC2, DMWD, DTNA, DTNB, FAM234B,
FRS3, GRM4, HACL2, HAVCR1, HMGA2, HNRNPL, HSPG2, HTR3A, HUNK, HUS1, ID3, IER3IP1, IFNA2, IL16, IL22RA1, IMPDH1, ITGA2B, ITGA5, ITGA6, ITGB5, ITSN1, KDM5B, KLC2, KLHL26, KLHL35,
KRT34, L1CAM, LHCGR, LOC100499177, LOX, LPCAT4, LRFN4, MAP3K3, MBD2, MBNL1, MIS18A, MLNR, NOX4, NQO2, NR0B1, NR0B2, NR2E3, NRP1, NRXN3, OR2W1, OTOF, PAGR1, PIP4K2A, PLSCR2, PLXDC1,
PLXNA1, PLXNB1, PNLIPRP2, PODXL, PPFIBP2, PPIA, QTGAL, RBMS1, RFPL2, RFX1, RIMS2, RNASEH2A, SERPINB3, SHTN1, SLC29A1, SLC30A10, SLC38A7, SLC3A2, SOD2, SPINK2, SPPL2B, SRPK3, SSTR3, SYNRG, TCF3,
TM4SF1, TMEM161A, USP1, WDR7, XBP1
